Organism: Homo sapiens
Source: Enrichr library LINCS L1000 Chem Pert
Set type: genes differentially expressed after treatment with a drug or compound
Resource: https://clue.io/

Up-regulated or higher (75):
NPBWR2 GPR22 APOE HEMK1 ARSD ANKRA2 BAZ2A ADCYAP1 SH3BP5 BMP3 ST3GAL6 CCND2 NPHS1 CPN2 APMAP CARMIL1 EPS8 HSPG2 EPS8L1 KIRREL1 ATXN2L INSL6 DYRK1B HUS1 NEU2
BCLAF1 DDX31 NRF1 ITGB3 ALOX5AP APBA1 TM4SF1 IL16 CAPN10 ADA C6orf62 NOX4 LMO4 QKI COPZ2 DICER1 ADH5 CFH CREB3L1 ATG9A LSM14A CD4 STUM NR2F6 RNF34
RBFOX1 PTPRF HUNK PMP22 DDX28 KDM4A UBQLN2 ATP6V0A1 NABP1 AP2S1 RARB GNAT1 ATP2B3 FN1 PMPCA ZNF821 INVS KIF18B KIF1B DCAF11 AQP1 UBE2C UTP14A COCH PNLIPRP2

Down-regulated or lower (39):
ACBD3 ADM AMZ2 AP5S1 ATP6V1D BCL2L10 CACFD1 CACNB1 CCL5 CENPC CNTNAP1 COPB2 CREBBP CTSD DAXX EHMT1 EML3 ESRRA FAM222B FEV FFAR2 FOXD2 FTSJ1 G3BP1 HFE
HOOK1 IQGAP1 KAT6A LSR NPC1 OGFOD2 PIN1 PLPP1 PRDM16 PYCR1 SKIC2 SMNDC1 VAT1 XBP1

Gene list: CPC006 SW948 6H-importazole-60.0
